Organism: Homo sapiens
Source: Enrichr library LINCS L1000 Chem Pert
Set type: genes differentially expressed after treatment with a drug or compound
Resource: https://clue.io/

Up-regulated or higher (28):
- NFIB (nuclear factor I B)
- IFI6 (interferon alpha inducible protein 6)
- CAPN3 (calpain 3)
- PDZK1 (PDZ domain containing 1)
- BST2 (bone marrow stromal cell antigen 2)
- MYH10 (myosin heavy chain 10)
- S100A4 (S100 calcium binding protein A4)
- TACSTD2 (tumor associated calcium signal transducer 2)
- IFIT1 (interferon induced protein with tetratricopeptide repeats 1)
- VTCN1 (V-set domain containing T cell activation inhibitor 1)
- DCPH1 (damage control phosphatase 1)
- H2AC6 (H2A clustered histone 6)
- IRX5 (iroquois homeobox 5)
- PCDH9 (protocadherin 9)
- LAPTM4B (lysosomal protein transmembrane 4 beta)
- SELENOP (selenoprotein P)
- H2BC4 (H2B clustered histone 4)
- SELL (selectin L)
- DPP4 (dipeptidyl peptidase 4)
- GSTM3 (glutathione S-transferase mu 3)
- GPER1 (G protein-coupled estrogen receptor 1)
- ISG15 (ISG15 ubiquitin like modifier)
- IFI44 (interferon induced protein 44)
- GBP1 (guanylate binding protein 1)
- HEBP1 (heme binding protein 1)
- H2BC21 (H2B clustered histone 21)
- H1-2 (H1.2 linker histone, cluster member)
- IFI27 (interferon alpha inducible protein 27)

Down-regulated or lower (46):
ANXA1, ARL4C, ATG3, AUTS2, CD200, CFB, COL6A2, CPE, CREG1, CRELD2, CXCL1, EGR3, EPB41L3, ETS2, FBXO11, FEZ1, FGFR1, FOSL1, GJA1, GLUL, GPM6B, HBEGF, JCHAIN, KCNJ2, LPAR1,
MAFF, MAPKAPK5, MT1M, NEBL, NPTX2, PDE4B, PDGFC, PLPP3, PRKAR2B, PTGER4, PTN, PTPRN2, RARRES1, RGCC, SERPINF1, SFN, TMEM176A, TMEM176B, TNFAIP6, TNS3, ZNF395

Set: LJP008 MCF7 24H-PD-0325901-0.04
